Set: Noncoding Moderates Microrna Self-Renewal GSE98297 1
Species: Mus musculus
Database: Enrichr library RNAseq Automatic GEO Signatures Mouse
Study: GSE98297
Set type: genes differentially expressed between conditions of a GEO RNA-seq study

Up-regulated or higher (250):
Mbd3, Ndufa12, Rps20, Septin7, Col5a2, Rps13, Atp1a4, Khdc3, Sec63, Gtsf1, Rps28, Dpy30, Rex2, Timp1, Mios, Prr23a3, Pelo, Gm4782, Endog, Nudt19, Mettl5, Eif5a, Dyrk4, Ak4, Snhg11,
Atp6v0e2, Adat3, Ciao2a, D030056L22Rik, Otx2, Gng5, Dstn, HIST1H2AP, Ggact, Cnpy1, Eif2s1, Dnajb6, Cdk5rap2, Ndufa5, Eif1, Ndufc2, Prdx3, Bcap29, Ube2j1, Pals2, Sox4, Tmem116, Dnajc2, Rpl36al, E2f3,
Gm7008, Nabp1, Rnaset2a, Mbtd1, Nptx2, Eif2s2, Ndufb7, Gm21988, Bcas2, Ptprg, Cpe, Map1lc3a, Ppp3r1, Actn2, Gtf2e2, Clca3b, Dnmt3a, Rps29, Adat2, Map3k10, Sox17, Orc6, Gata4, Rhox5, Gm20604,
Pdgfc, Rps16, Actg1, Gspt1, Ina, Rp2, Mafk, Mettl25b, Zfp82, Sox11, Ptgis, Eef1akmt2, Naprt, Eed, Sugt1, Irak1bp1, Epcam, Apela, Fam174b, Cnih1, Pou2f3, Rpl30, Fut9, Tulp4, Arln,
Cacybp, Nphs1, mt-Nd3, Atp5mg, Lsm5, Pdgfra, Dzip3, Acot9, Kdg4, Asns, Nme4, Snf8, Jag1, Eef1g, Gm17509, Tnnt1, Dut, Dkk1, Skp2, Pcdhga8, Cct4, Nipsnap3b, Nefh, Taf9, Mrpl39,
Bst2, Capza2, Laptm4b, Txndc12, Plekha3, Spc25, Ccdc90b, Tra2b, mt-Co3, Slc25a3, Macrod2, Glipr2, Uchl3, Csde1, Pex13, Pptc7, Glud1, Fcho2, Foxq1, GM9817, Esd, Dmrtc1c2, Sap18, Ppp1r3f, GM20425,
AC152063.15, Mycn, Sub1, Tsc22d1, Hint1, Dusp4, Mdm2, Arl4a, Zc3h15, Mrpl52, Gm6916, Cisd2, Gm5148, Sms, Rps8, Pdap1, Ptp4a2, 1110065P20Rik, Rps19, 2310009B15Rik, Mrpl30, Zfp428, Tafa4, Manf, Lancl2,
Ces5a, Psmb7, Ssr4, Glrx2, Phkg1, Gm3470, Ca4, Pwwp4b, Lrpap1, Liph, Nsa2, Thoc7, Egr4, Hmox2, Nt5e, Mat2b, Hmga2, Lsr, Polr2j, Kif5b, Rpl15, Pdlim1, Cers2, 1700013H16Rik, Septin2,
Dlk1, Reg2, Psmc2, Emb, Rhox13, Idh3b, Prr23a2, Snx14, Prdx6, 1700018M17Rik, Ankrd34a, Ppp2ca, Myl12a, Mppe1, Rps7, Epdr1, Habp2, Syce1, Gm12663, Gm12346, Lrrn4, Zfp1010, Ash2l, Pabpc1l2a, Arhgef26,
2810025M15Rik, Fbp2, Slc30a2, Tomm40, Slc25a35, Ntan1, Praf2, Tm2d1, Gnai2, Psmg1, Mkln1, Pdk1, Parp12, Tpbg, Tmem59, Slc27a2, Gm9887, Ccn2, Plscr1, Depdc7, Slc35f2, Chchd10, Dmrtc1c1, Ak6, Fkbp1a

Down-regulated or lower (250):
2810047C21Rik1, Acox1, Acss2, Actn3, Adam23, Adgrb1, Afap1l2, Aff1, Ahcyl, Ahnak, Ahnak2, AI464131, Akap13, Aldh6a1, Angel1, Ankrd35, Ano1, Anxa5, Ap3d1, Aqp3, Arhgef10, Arhgef10l, Ass1, Atp1a3, Atp2a3,
Atp8b2, AU015836, Bahcc1, Bicral, Bpnt1, Ca13, Cacna1c, Cbr3, Ccnd2, Cdc42ep4, Celsr1, Cep68, Chst3, Clmn, Cmklr1, Cnn2, Cntn2, Coro1b, Cox6c2, Cpt1a, Creb3l1, Creld1, Crybg2, Cspg5, Cstb,
Ctdsp2-ps, Cyfip2, Def6, Dglucy, Dlg5, Dsp, Dynlt2b, Edem3, Efcab14, Eif4a-ps4, Eif4b, Eif4e3, Epb41l4a, Erbb3, Ercc6, Ergic1, Esyt1, Evc, F2r, Fcgr2b, Fcgrt, Fig4, Fkbp14, Fmnl1, Fxyd6,
G430049J08Rik, Galnt11, Gfpt2, Gm10123, Gm10163, Gm11249, GM11518, Gm11800, Gm11993, Gm12070, Gm12419, Gm13092, Gm13841, Gm14058, Gm14494, Gm21983, Gm26920, Gm3512, Gm4149, Gm4202, Gm4459, Gm45213, Gm5446, Gm5499, Gm5776,
Gm5884, Gm5903, Gm6969, Gm7381, Gm7536, Gm7803, Gm7902, Gm8210, Gm9517, Gng10, Gpa33, Gpalpp1, Gpr107, Gpt2, Grik3, H2ac10, H2ac13, H2bc1, H2bc11, H3c13, H3c4, H3c7, H3c8, H4c12, Hspd1,
Htra3, Ift140, Igdcc4, Igsf21, Irs1, Islr2, Itga9, Itpka, Itprid2, Kat6b, Kbtbd11, Kcnh3, Klhdc7a, Kpna2rt, Lars2, Lgals3, Lhx6, Lonrf2, Lpar5, Lpgat1, Lrp1, Lrrn2, Ly75, Lyst, Manba,
Mapk9, Mdc1, Mest, Mical1, Mical3, Mmrn2, Mpc1-ps, Msln, Mtmr4, Mvk, Myh14, Myo1f, Myo9b, Myof, N4bp1, Nanog, Ncam1, Ncoa6, Ndufb4c, Notch1, Nr5a2, Pak6, Pcx, Peg3, Pias3,
Pidd1, Pin4-ps, Pip4k2c, Pknox2, Plcb3, Ppia, Ppp1r14d, Prdm14, Pros1, Prr13, Ptges, Ptprj, Rab11fip4, Rasa4, Rbpj-ps3, Rcn1, Ripply3, Rnd1, RP24-351P7.8, Rpl3-ps1, Rpl35rt, Rpl7, Rps16-ps2, Rps25-ps1, Rps6ka2,
Rps7-ps3, Rpsa-ps2, Rtkn, Sap18b, Sdha, Sema4g, Sepsecs, Sfi1, Sgk1, Sh3pxd2b, She, Slc35e2, Slc51a, Slc52a3, Slc66a2, Smarcd3, Smim17, Stat2, Stat6, Steap3, Stk35, Ston2, Synj2, Tacc2, Tbc1d2,
Tet2, Tfcp2l1, Tgfbi, Tgm2, Tiam1, Ticrr, Timcc-ps1, Tll1, Tmed2b, Tmem108, Tmem8b, Tnfsf11, Tnrc6a, Tnrc6c, Tom1l2, Trappc12, Trim34a, Trpm1, Uap1l1, Uba2, Vstm5, Washc2, Zbtb7c, Zc3h12a, Zfp516
